Organism: Homo sapiens
Source: DSigDB
Evidence: expression signature from Connectivity Map microarrays

Down in MCF7 cells (4):
GNL3L, TRMT2B, CFDP1, ZNF652

Down in PC3 cells (4):
ATM, GINS4, LINC00273, ZNF652

Up in PC3 cells (9):
UTP14A PRB1 GRM8 EEA1 MAB21L2 ZC3H7B KCND3 DMP1 IFT74

Compound: norfloxacin
